# LJP006 MCF10A 3H-PD-0325901-10

Organism: Homo sapiens
Source: Enrichr library LINCS L1000 Chem Pert
Set type: genes differentially expressed after treatment with a drug or compound
Resource: https://clue.io/

Up-regulated or higher (38):
- MFAP3L (microfibril associated protein 3 like)
- PAPSS2 (3'-phosphoadenosine 5'-phosphosulfate synthase 2)
- GPX4 (glutathione peroxidase 4)
- CA11 (carbonic anhydrase 11 (inactive))
- BCL6 (BCL6 transcription repressor)
- TCN1 (transcobalamin 1)
- ZIC1 (Zic family zinc finger 1)
- SLC11A2 (solute carrier family 11 member 2)
- SDC2 (syndecan 2)
- CFB (complement factor B)
- SESN1 (sestrin 1)
- GREM1 (gremlin 1, DAN family BMP antagonist)
- RPS27L (ribosomal protein S27 like)
- NEFL (neurofilament light chain)
- GLUL (glutamate-ammonia ligase)
- VCAN (versican)
- ABHD4 (abhydrolase domain containing 4, N-acyl phospholipase B)
- ITM2A (integral membrane protein 2A)
- TLE1 (TLE family member 1, transcriptional corepressor)
- ABCB6 (ATP binding cassette subfamily B member 6 (LAN blood group))
- GOLGA8A (golgin A8 family member A)
- TMT1A (thiol methyltransferase 1A)
- POSTN (periostin)
- RGS1 (regulator of G protein signaling 1)
- C3 (complement C3)
- DNAJB2 (DnaJ heat shock protein family (Hsp40) member B2)
- PIR (pirin)
- NUPR1 (nuclear protein 1, transcriptional regulator)
- TSC22D3 (TSC22 domain family member 3)
- HLA-DPB1 (major histocompatibility complex, class II, DP beta 1)
- VSNL1 (visinin like 1)
- BAMBI (BMP and activin membrane bound inhibitor)
- VAV3 (vav guanine nucleotide exchange factor 3)
- CXCL12 (C-X-C motif chemokine ligand 12)
- NUAK1 (NUAK family kinase 1)
- RGS2 (regulator of G protein signaling 2)
- QPRT (quinolinate phosphoribosyltransferase)
- SOD2 (superoxide dismutase 2)

Down-regulated or lower (127):
EMP1 G0S2 MMD FHL2 MYC ID4 PRSS3 BHLHE40 CCND1 TSPAN1 KLF10 FRZB ZBED2 TM4SF1 PI3 CD9 PLAUR CRYBG1 SPTAN1 PHLDA1 CLDN4 ALDH1A3 CAB39 TFF1 LAMB3
CAPN2 LIF HK2 UAP1 SLC38A1 SERPINB2 HHEX AZGP1 DUSP7 GEM SERPINE2 CRCT1 LAMA3 SET MAFF PLAU FGFBP1 FERMT1 CCN2 LTBP2 AKAP12 RRS1 TACSTD2 AQP3 PTPN12
KRT5 IER3 STEAP1 PERP TPM2 CD24 TUBB2A ADGRE5 F5 DUSP5 CHD7 S100A2 SINHCAF EPCAM TPM4 SOX9 EGR2 SPRY2 KLK10 EGR1 ARHGEF2 AGR2 C1orf116 TGFBR2 NET1
UPP1 MALL EREG TNFRSF12A CDCP1 CLC GJB3 SERPINB5 F3 HBB HOPX HBEGF NT5E GAL CASP10 DUSP6 KRT6B ITGA6 EPAS1 AREG OSBPL10 ADORA2B ETS2 EGR3 BCL3
FOSL1 ANXA3 ODC1 IER2 ELK3 ARPC5L VIM LTB SMAD3 ITGB6 LAMC2 PHLDA2 SPRY4 F2RL1 LDLR IGF2BP3 ERAP1 ADIRF STX1A EPHA2 GPRC5A GOLM1 MIR22HG CRIP1 DUSP4
CEACAM6 HMGA2
